Organism: Homo sapiens
Source: Harmonizome dataset Tahoe Therapeutics Tahoe 100M Perturbation Atlas
Set type: drug perturbation
Association: gene-drug perturbation associations by differential expression of gene following drug perturbation
Measurement: gene expression by RNA-seq

Increased expression (100):
- COL6A3 (collagen type VI alpha 3 chain)
- MYH9 (myosin heavy chain 9)
- CALR (calreticulin)
- MT2A (metallothionein 2A)
- HSP90AB1 (heat shock protein 90 alpha family class B member 1)
- PDIA6 (protein disulfide isomerase family A member 6)
- NDRG1 (N-myc downstream regulated 1)
- EEF2 (eukaryotic translation elongation factor 2)
- HNRNPA1 (heterogeneous nuclear ribonucleoprotein A1)
- CADM1 (cell adhesion molecule 1)
- ATP13A3 (ATPase 13A3)
- LDHA (lactate dehydrogenase A)
- ENO1 (enolase 1)
- BNIP3L (BCL2 interacting protein 3 like)
- ARRDC3 (arrestin domain containing 3)
- KMT2E (lysine methyltransferase 2E (inactive))
- YWHAZ (tyrosine 3-monooxygenase/tryptophan 5-monooxygenase activation protein zeta)
- ZNF292 (zinc finger protein 292)
- NPM1 (nucleophosmin 1)
- TOP2A (DNA topoisomerase II alpha)
- ELL2 (elongation factor for RNA polymerase II 2)
- SPARC (secreted protein acidic and cysteine rich)
- COL4A1 (collagen type IV alpha 1 chain)
- KLF7 (KLF transcription factor 7)
- HNRNPA2B1 (heterogeneous nuclear ribonucleoprotein A2/B1)
- CD44 (CD44 molecule (IN blood group))
- BHLHE40 (basic helix-loop-helix family member e40)
- DST (dystonin)
- HNRNPDL (heterogeneous nuclear ribonucleoprotein D like)
- MIER1 (MIER1 transcriptional regulator)
- B2M (beta-2-microglobulin)
- RAB6A (RAB6A, member RAS oncogene family)
- ITGB1 (integrin subunit beta 1)
- SFTPA2 (surfactant protein A2)
- HSP90B1 (heat shock protein 90 beta family member 1)
- NFE2L1 (NFE2 like bZIP transcription factor 1)
- RPL3 (ribosomal protein L3)
- IGFBP7 (insulin like growth factor binding protein 7)
- SRRM2 (serine/arginine repetitive matrix 2)
- RPS12 (ribosomal protein S12)
- SMAD3 (SMAD family member 3)
- SPAG9 (sperm associated antigen 9)
- ADAM9 (ADAM metallopeptidase domain 9)
- LAMC1 (laminin subunit gamma 1)
- APP (amyloid beta precursor protein)
- ADAM17 (ADAM metallopeptidase domain 17)
- SPCS2 (signal peptidase complex subunit 2)
- PDIA3 (protein disulfide isomerase family A member 3)
- LUC7L3 (LUC7 like 3 pre-mRNA splicing factor)
- TNIP1 (TNFAIP3 interacting protein 1)
- SET (SET nuclear proto-oncogene)
- DPYSL3 (dihydropyrimidinase like 3)
- HNRNPU (heterogeneous nuclear ribonucleoprotein U)
- PPP1R15A (protein phosphatase 1 regulatory subunit 15A)
- MLEC (malectin)
- NUP58 (nucleoporin 58)
- SPTBN1 (spectrin beta, non-erythrocytic 1)
- CSDE1 (cold shock domain containing E1)
- ANXA5 (annexin A5)
- PTMA (prothymosin alpha)
- RERE (arginine-glutamic acid dipeptide repeats)
- SERPINE1 (serpin family E member 1)
- ANLN (anillin, actin binding protein)
- MKI67 (marker of proliferation Ki-67)
- KMT2C (lysine methyltransferase 2C)
- HSPA9 (heat shock protein family A (Hsp70) member 9)
- HYOU1 (hypoxia up-regulated 1)
- DDIT4 (DNA damage inducible transcript 4)
- RNF145 (ring finger protein 145)
- PRRC2C (proline rich coiled-coil 2C)
- UGCG (UDP-glucose ceramide glucosyltransferase)
- CCNL1 (cyclin L1)
- P4HA1 (prolyl 4-hydroxylase subunit alpha 1)
- MATR3 (matrin 3)
- MRTFA (myocardin related transcription factor A)
- KTN1 (kinectin 1)
- CTNNB1 (catenin beta 1)
- LOXL2 (lysyl oxidase like 2)
- HNRNPH1 (heterogeneous nuclear ribonucleoprotein H1)
- TFG (trafficking from ER to golgi regulator)
- LUC7L2 (LUC7 like 2, pre-mRNA splicing factor)
- MTSS1 (MTSS I-BAR domain containing 1)
- HSPA8 (heat shock protein family A (Hsp70) member 8)
- MAP4K4 (mitogen-activated protein kinase kinase kinase kinase 4)
- UBA6 (ubiquitin like modifier activating enzyme 6)
- PTPRJ (protein tyrosine phosphatase receptor type J)
- GADD45B (growth arrest and DNA damage inducible beta)
- CENPF (centromere protein F)
- TOP2B (DNA topoisomerase II beta)
- TNFRSF10B (TNF receptor superfamily member 10b)
- CXCL8 (C-X-C motif chemokine ligand 8)
- TMF1 (TATA element modulatory factor 1)
- PTP4A2 (protein tyrosine phosphatase 4A2)
- TSC22D2 (TSC22 domain family member 2)
- DYRK1A (dual specificity tyrosine phosphorylation regulated kinase 1A)
- EIF4G1 (eukaryotic translation initiation factor 4 gamma 1)
- POSTN (periostin)
- YWHAE (tyrosine 3-monooxygenase/tryptophan 5-monooxygenase activation protein epsilon)
- CKAP5 (cytoskeleton associated protein 5)
- SF3B2 (splicing factor 3b subunit 2)

Decreased expression (100):
- GAPDH (glyceraldehyde-3-phosphate dehydrogenase)
- IGFBP3 (insulin like growth factor binding protein 3)
- HSPA5 (heat shock protein family A (Hsp70) member 5)
- FN1 (fibronectin 1)
- COL1A1 (collagen type I alpha 1 chain)
- ACTG1 (actin gamma 1)
- CDH13 (cadherin 13)
- VIM (vimentin)
- IER3 (immediate early response 3)
- TMEM158 (transmembrane protein 158)
- PSD3 (pleckstrin and Sec7 domain containing 3)
- TGFBI (transforming growth factor beta induced)
- FBN1 (fibrillin 1)
- AHNAK (AHNAK nucleoprotein)
- ZBTB20 (zinc finger and BTB domain containing 20)
- FTH1 (ferritin heavy chain 1)
- UBC (ubiquitin C)
- RPS6 (ribosomal protein S6)
- TPT1 (tumor protein, translationally-controlled 1)
- DCBLD2 (discoidin, CUB and LCCL domain containing 2)
- LIMS1 (LIM zinc finger domain containing 1)
- NALF1 (NALCN channel auxiliary factor 1)
- RPL28 (ribosomal protein L28)
- SEMA5A (semaphorin 5A)
- DPYD (dihydropyrimidine dehydrogenase)
- SLC5A3 (solute carrier family 5 member 3)
- NKAIN3 (sodium/potassium transporting ATPase interacting 3)
- SP100 (SP100 nuclear body protein)
- ADAMTS6 (ADAM metallopeptidase with thrombospondin type 1 motif 6)
- POTEF (POTE ankyrin domain family member F)
- F3 (coagulation factor III, tissue factor)
- GNB1 (G protein subunit beta 1)
- THY1 (Thy-1 cell surface antigen)
- PXDN (peroxidasin)
- TIMP3 (TIMP metallopeptidase inhibitor 3)
- TRPS1 (transcriptional repressor GATA binding 1)
- IL6 (interleukin 6)
- RPS8 (ribosomal protein S8)
- GLIS3 (GLIS family zinc finger 3)
- RPS24 (ribosomal protein S24)
- COL1A2 (collagen type I alpha 2 chain)
- ASAP1 (ArfGAP with SH3 domain, ankyrin repeat and PH domain 1)
- RPLP0 (ribosomal protein lateral stalk subunit P0)
- MTDH (metadherin)
- ANXA2 (annexin A2)
- HLA-B (major histocompatibility complex, class I, B)
- RPS5 (ribosomal protein S5)
- SUPT3H (SPT3 homolog, SAGA and STAGA complex component)
- NAV1 (neuron navigator 1)
- RPS16 (ribosomal protein S16)
- PFKFB4 (6-phosphofructo-2-kinase/fructose-2,6-biphosphatase 4)
- OSMR (oncostatin M receptor)
- AGAP1 (ArfGAP with GTPase domain, ankyrin repeat and PH domain 1)
- SQSTM1 (sequestosome 1)
- KCNMA1 (potassium calcium-activated channel subfamily M alpha 1)
- CLMP (CXADR like cell adhesion molecule)
- PLOD2 (procollagen-lysine,2-oxoglutarate 5-dioxygenase 2)
- IMMP2L (inner mitochondrial membrane peptidase subunit 2)
- GOLGB1 (golgin B1)
- RPL8 (ribosomal protein L8)
- P4HB (prolyl 4-hydroxylase subunit beta)
- TUBB (tubulin beta class I)
- CCND1 (cyclin D1)
- ATXN1 (ataxin 1)
- HMGA2 (high mobility group AT-hook 2)
- NEK10 (NIMA related kinase 10)
- HDLBP (high density lipoprotein binding protein)
- RRBP1 (ribosome binding protein 1)
- SLC24A3 (solute carrier family 24 member 3)
- TUBA1B (tubulin alpha 1b)
- RPS15 (ribosomal protein S15)
- ERC2 (ELKS/RAB6-interacting/CAST family member 2)
- FOXP1 (forkhead box P1)
- RAB2A (RAB2A, member RAS oncogene family)
- EIF4G3 (eukaryotic translation initiation factor 4 gamma 3)
- IARS1 (isoleucyl-tRNA synthetase 1)
- LY6E (lymphocyte antigen 6 family member E)
- ABI3BP (ABI family member 3 binding protein)
- RPS11 (ribosomal protein S11)
- VDAC1 (voltage dependent anion channel 1)
- P4HA2 (prolyl 4-hydroxylase subunit alpha 2)
- CNTN5 (contactin 5)
- FNDC3B (fibronectin type III domain containing 3B)
- GBE1 (1,4-alpha-glucan branching enzyme 1)
- ZSWIM6 (zinc finger SWIM-type containing 6)
- PARP14 (poly(ADP-ribose) polymerase family member 14)
- PDE3A (phosphodiesterase 3A)
- COL6A2 (collagen type VI alpha 2 chain)
- GNAS (GNAS complex locus)
- CALD1 (caldesmon 1)
- INHBA (inhibin subunit beta A)
- CHCHD2 (coiled-coil-helix-coiled-coil-helix domain containing 2)
- SLC38A2 (solute carrier family 38 member 2)
- PRKCA (protein kinase C alpha)
- PPIB (peptidylprolyl isomerase B)
- RTN3 (reticulon 3)
- SPDYA (speedy/RINGO cell cycle regulator family member A)
- TAPBP (TAP binding protein)
- BTG1 (BTG anti-proliferation factor 1)
- ITPR1 (inositol 1,4,5-trisphosphate receptor type 1)

Gene set: Ataluren_HS-578T
Ataluren perturbation in HS-578T cell line (Tahoe Therapeutics)
